Organism: Homo sapiens
Source: KEA3, L1000FWD kinase drug targets library
Content: genes that change under drugs that target the kinase (L1000)

Genes (433):
ABCC3, ABHD2, ABHD3, ABHD6, ACKR3, ACSL5, ACTG2, ADCY9, ADGRG2, ADH1B, ADK, AKR1B10, ALDH5A1, AMIGO2, AMMECR1, ANG, ANGPT1, ANOS1, ANXA1, ANXA4, AP2M1, APOE, APOL1, AQP1, ARHGEF2,
ARHGEF3, ASAH1, ASAP2, ASRGL1, ATP10A, ATP1B1, ATP2A2, ATRX, BCAP31, BCL11A, BID, BIK, BLNK, BRCC3, BST2, BTG2, C1RL, C1S, CALB2, CANT1, CARMIL1, CBR3, CCN1, CCN5, CCNB1IP1,
CCND1, CD44, CD9, CDC25B, CDC42, CDCA4, CDH5, CDH6, CDK19, CDKN1B, CEACAM1, CEBPD, CEBPG, CFB, CHGB, CHPT1, CHRM3, CHRNA3, CHST15, CKB, CLC, CLDN18, CLEC2B, CLGN, CLU,
CNPY2, COCH, COL9A2, CPB1, CPS1, CRABP2, CRIP1, CSF2RB, CST1, CSTA, CTNNB1, CTSB, CTSZ, CX3CR1, CXCL11, CXCL12, CXCL14, CXCL9, CYP1A1, DCLK1, DCUN1D4, DDIT3, DERL1, DKC1, DKK2,
DLC1, DLK1, DNAJB2, DNAJB4, DPYD, DPYSL3, DSC3, DTL, DUSP4, DUT, EEF1A2, EGLN3, EGR1, EGR3, EIF1AX, ENPP4, ENTPD3, ETV1, FABP4, FABP5, FAM107A, FAM117A, FAM30A, FASTKD5, FBXO21,
FEZ1, FMOD, FMR1, FRZB, FTH1, GABPB1, GAP43, GCH1, GIMAP6, GLUL, GNA11, GNA15, GNAS, GNG10, GNG11, GNLY, GOLGA8B, GPR137B, GPRASP1, GRHPR, GRN, GSPT2, GULP1, GZMH, H1-2,
HBB, HCAR3, HCCS, HERPUD1, HEXIM1, HGF, HIC2, HK2, HLA-DQA1, HLA-DQB1, HMGB3, HNRNPL, HPGD, HSPA2, HSPA4L, HSPA8, ID1, IER2, IFI44, IGFBP4, IGHMBP2, IL1RN, IL2RG, IL32, ILK,
INA, IRF6, ISL1, ITFG1, ITM2A, KBTBD11, KCND3, KCTD12, KIT, KLC1, KLK5, KLRB1, KLRC3, KRT13, KRT14, KRT20, KRT6A, KRT6B, KRT81, KYNU, L1CAM, LAMA5, LAMC1, LAPTM4B, LEPR,
LGALS1, LGALS3BP, LGR4, LOXL1, LPAR1, LPCAT4, LRIG1, LRRN3, LTF, LY75, MAFB, MALL, MAP4K4, MAST4, MAT2A, MBOAT7, MCM5, MDH2, MEIS1, MFAP4, MLF1, MMP7, MMP9, MOSPD1, MPC2,
MRPS16, MSLN, MSX1, MT1M, MTF2, MTMR1, MXRA5, MYO5C, MYO6, MYT1L, NCK2, NDRG2, NEDD9, NELL2, NETO2, NEU1, NKX2-2, NLK, NMT2, NNMT, NOS3, NPC2, NPTX1, NPY, NQO1,
NR0B1, NR2F6, NR4A1, NR4A2, NRCAM, NRIP1, NRP2, NTAQ1, NTS, NUSAP1, NXN, OGA, OPHN1, OSBPL3, PAFAH1B1, PAIP1, PAK4, PAM, PCMTD2, PCP4, PDGFC, PDHX, PDZRN3, PECAM1, PIK3C2B,
PIK3R1, PIP5K1B, PKM, PLAT, PLCE1, PLK1, PLK2, PMP22, PODXL, POF1B, POLE2, POSTN, PPIF, PPP1CB, PRDX2, PRKACB, PRKCH, PRP4K, PRPF4, PRSS21, PSAT1, PSPH, PTGIS, PTGS1, PUDP,
QKI, QPCT, RAB11FIP1, RALA, RARRES1, RASSF2, RBBP7, RBKS, RBMS1, RFTN1, RGS3, RHOD, RMND1, RNASE1, RNASE4, RNASE6, RNF128, RPS21, RRP12, RTF1, RTL8C, S100A11, S100A7, S100A8, S100A9,
S100B, SAT1, SCG2, SCGB1A1, SCNN1A, SDC1, SEL1L3, SELENOP, SELENOW, SEMA3C, SEMA4C, SEMA5A, SERPINB2, SERPINB5, SERPINB6, SERPINE2, SET, SF3B5, SFN, SHTN1, SKIC8, SLC25A16, SLC25A36, SLC26A2, SLC2A3,
SLC2A6, SLC30A1, SLC35E2B, SLC39A6, SLC3A2, SLC7A11, SLC9A6, SMC1A, SORL1, SPRED2, SPRR1A, SPRR1B, SRPK2, SRPX, SRSF11, SST, ST18, STEAP1, STK10, STK17A, STK39, STMN2, STON1, SULF1, TAB2,
TBC1D15, TBC1D31, TCF4, TCL1A, TCN1, TCP1, TCTA, TENT5A, TF, TFAP2A, TGFBR2, THY1, TICAM1, TIE1, TIMM22, TM2D3, TM4SF1, TMEM158, TMEM38B, TMOD1, TNFAIP2, TNS3, TOB1, TOX, TPD52,
TPD52L2, TRAK2, TRAPPC3, TRBC1, TRDV3, TSC22D1, TSPAN5, TUBB2B, TXNDC9, TYROBP, UBE2C, UBE3C, UBL4A, UBR2, UPP1, USP6, UTP14A, VAT1, VCAM1, VCAN, VWF, WIPF2, WLS, XIST, YME1L1,
YTHDF1, YWHAB, ZBED1, ZFP36L2, ZHX2, ZNF217, ZNF331, ZNF512B

Set: CHUK.MAP2K1 CPC016 ASC 24H:BRD-K53523901-001-02-8:10
